Organism: Homo sapiens
Source: Enrichr library LINCS L1000 Chem Pert
Set type: genes differentially expressed after treatment with a drug or compound
Resource: https://clue.io/

Up-regulated or higher (1):
- IFNA2 (interferon alpha 2)

Down-regulated or lower (4):
- AOAH (acyloxyacyl hydrolase)
- HTR3A (5-hydroxytryptamine receptor 3A)
- PPP1R17 (protein phosphatase 1 regulatory subunit 17)
- ZNF132 (zinc finger protein 132)

Gene list: CPC019 A375 6H-BRD-K82524003-10.0
